Organism: Homo sapiens
Source: Enrichr library HDSigDB Human 2021
Set type: gene signatures collected for Huntington's disease research
Resource: https://www.hdinhd.org/

Genes (23):
- ATP5MK (ATP synthase membrane subunit k)
- B2M (beta-2-microglobulin)
- COL1A1 (collagen type I alpha 1 chain)
- COL1A2 (collagen type I alpha 2 chain)
- COL6A1 (collagen type VI alpha 1 chain)
- DSP (desmoplakin)
- DYNLRB1 (dynein light chain roadblock-type 1)
- ELN (elastin)
- IFI27 (interferon alpha inducible protein 27)
- IFI27L1 (interferon alpha inducible protein 27 like 1)
- IFI27L2 (interferon alpha inducible protein 27 like 2)
- IGF2 (insulin like growth factor 2)
- IGFBP2 (insulin like growth factor binding protein 2)
- INMT (indolethylamine N-methyltransferase)
- LGALS3BP (galectin 3 binding protein)
- NDUFA3 (NADH:ubiquinone oxidoreductase subunit A3)
- PAFAH1B3 (platelet activating factor acetylhydrolase 1b catalytic subunit 3)
- PCOLCE (procollagen C-endopeptidase enhancer)
- PPP1R1B (protein phosphatase 1 regulatory inhibitor subunit 1B)
- RESP18 (regulated endocrine specific protein 18)
- RNASET2 (ribonuclease T2)
- TRPV4 (transient receptor potential cation channel subfamily V member 4)
- TUBA1C (tubulin alpha 1c)

Set: Genes Up-Regulated In Inferior Olive Of 5 Week Old Atxn1[154Q/2Q] Vs WT GSE122099
Study: GSE122099
